Set: cdkn1b 18180298 3t3 lof mouse gpl1261 gse9161
Species: Mus musculus
Database: Enrichr library TF-LOF Expression from GEO
Study: GSE9161
Set type: genes differentially expressed after knockdown, knockout, mutation or overexpression of the named gene
Resource: http://www.ncbi.nlm.nih.gov/geo/

Up-regulated or higher (607):
1010001I08RIK, 1700008N17Rik, 1700120B22Rik, 1700120E14Rik, 1810007D17Rik, 2310015K22Rik, 2600006K01Rik, 2610019N06Rik, 2610020C07Rik, 2610105M22Rik, 2810408B13Rik, 2900011F02Rik, 2900052L18Rik, 3110021N24RIK, 3222402N08Rik, 4732416N19Rik, 4833405L11Rik, 4833410I11Rik, 4833417C18Rik, 4921521D15Rik, 4921527H02Rik, 4921532D01Rik, 4930402K13Rik, 4930451E06Rik, 4930456A14Rik,
4930473O22Rik, 4930505N22Rik, 4930523C07Rik, 4930554C24Rik, 4930579D07Rik, 4931406H21Rik, 4933402D24Rik, 4933427C19Rik, 5330434G04Rik, 5730407M17Rik, 5830407P18Rik, 5830433M15Rik, 6530403G13Rik, 7030407O06Rik, 8430437L04Rik, 9130004C02Rik, 9130413E14Rik, 9430051O21Rik, 9430052A13Rik, A130088B03Rik, A230083N12Rik, A330008L17Rik, A430091L06Rik, A530058O07Rik, A930004J17Rik,
A930041D05Rik, Acsl3, Acsl6, Acta2, Actl6a, Adamts9, Adra1a, AI314976, AI450353, AL118220, Aldh16a1, Alg6, Alms1, Anapc1, Ankrd17, Anp32e, Ap5z1, Api5, Apold1, Appbp2, Appbp2os, Aqr, Arhgef18, Arhgef5, Arl1,
Arl13b, Arrdc3, Art1, Asxl2, Atad5, Atp5if1, Atp5mc2, Atp6v1a, Rad54l, Atxn7l1, AU015777, AU015892, AU021128, AU021895, AU022194, B230325K18Rik, B930036G03Rik, BC002230, BC004004, BC028789, BC055324, Bcar3, Bccip, Bcl7a, Bdh1,
Bmpr1b, Braf, Brd9, Brinp2, Btbd17, Btla, Bud13, C030034I22Rik, C230057M02Rik, C230076A16Rik, C230079E05Rik, C2cd5, C430042M11Rik, C530005A16Rik, C76213, C78505, C78809, C78888, C79744, C85395, C86544, Cab39l, Cpb2, Casp3, Cbl,
Cbln2, Ccdc138, Ccdc186, Ccdc30, Ccdc34, Ccdc66, Ccdc80, Ccnd2, Ccnl1, Ccp110, Ccr1l1, Cct4, Cd28, Cd84, Cdc5l, Cdca2, Cdca3, Cdca5, Cdk19, Cdk5rap1, Cdt1, Celf1, Cenpp, Cenpq, Cenps,
Cep295, Cep57, Cep57l1, Cep89, Cfap91, Chd2, Chek1, Chst11, Ckb, Clcnkb, Clns1a, Cltb, Cnot10, Cntln, Cntn4, Cox8c, Cpeb3, Cpq, Crmp1, Crtac1, Csdc2, Csnk1a1, Ctc1, Ctrl, Ctsf,
Ctso, Cuedc1, Cul3, Cwf19l1, Cyba, Cyp4a31, Cyrib, Cyth1, D130009B15Rik, D2Ertd48e, D3Ertd34e, D7Bwg0826e, Dcaf5, Dck, Dctn4, Ddias, Ddx23, Dek, Dhdds, Dhfr, Dhx30, Dhx35, Dlx5, Dmc1, Dna2,
Dnajb4, Dnajb5, Drc8, Dscc1, Dtna, E2f7, E2f8, Edem1, Ednra, Ehhadh, Eif3a, Elavl2, Eldr, Elk4, Epha4, Ercc5, Esco2, Evx1os, Ewsr1, Fam234a, Fbxw13, Fgd4, Fgfrl1, Fignl1, Fkbp10,
Fkbp14, Fkbp4, Fmo2, Fnbp1, Foxd2, Fpr2, Fshb, Fzd5, Gabpb2, Garem2, Gas2l3, Gata6, Rgs16, Gdf10, Gdpd1, Gemin8, Gins1, Gkn2, Gls, Gm15728, Gm16527, Gm19579, GM19746, Gm2788, Gm3081,
Gm5141, Gm8615, Gm8709, Gm9947, Gm9958, Gna12, Gng7, Gngt1, Gns, Gpatch2l, Gpr39, Grhl1, Grhl2, Grik1, Gtf3c2, H2-DMa, Hacd1, Hacd3, Haghl, Hapstr1, Hecw1, Hexa, Hif3a, Hirip3, Hnrnpa3,
Hnrnpul1, Hsd17b7, Iah1, Ift70a2, Iglon5, Il20rb, Ilf3, Incenp, Inpp4b, Rif1, Ints3, Ints8, Ip6k1, Iqsec2, Irak1, Irak2, Kat8, Kazn, Kcnab1, Kcng1, Kcnn4, Kdm5b, Kif18a, Kif1a, Kif22,
Kif2a, Kirrel3, Klf5, Kmt5a, Kntc1, Krt7, Krtap5-5, Lbh, Lca5, Ldlrad4, Letm2, Lgr4, Limk2, Tgs1, Lmf1, Lmod1, LOC100504949, LOC100505027, Lockd, Lonrf3, Lpar4, Lpin3, Lrr1, Lrrc18, Lrrc27,
Lrrc3b, Lrrc8c, Lrrfip2, Luc7l2, Luc7l3, Lyn, Mamdc4, Map4k3, Map4k4, Marchf10, Marchf5, Marf1, Mcm10, Mcm4, Mcm7, Med19, Meg3, Mep1a, Mepce, Metap1d, Mettl14, Mettl21e, Mettl5os, Mgll, Mgrn1,
Mir425, Mis18a, Mis18bp1, Atr, Mphosph9, Mrps5, Msantd5f10, Msx3, Mtrex, Muc5ac, Mutyh, Mxd3, Mybl1, Mycs, Myh1, Myo18b, Myo9b, N4bp1, Nat8l, Ncapd2, Ncapd3, Ncapg, Ncaph2, Ndel1, Ndfip2,
Ndufb9, Nedd9, Neil3, Nek4, Neurl1a, Neurl1b, Neurog3, Nfx1, Nherf2, Nin, Nipbl, Nlgn2, Npc1, Npc2, Nrg3, Nsd2, Nsd3, Nup133, Nup37, Nup85, Lnpk, Odf2, Odf2l, Or10d5j, Or52z1,
Osbpl9, Osgepl1, P3h1, Pabir2, Pafah1b1, Pax6os1, Paxip1, Pbxip1, Pcdhb11, Pcgf5, Pcnp, Pcnt, Pde6a, Pde7b, Pdgfra, Pdzk1, Pdzrn3, Perm1, Pex5l, Phf2, Pitpnm2, Pkd2l2, Pldi, Plekhb2, Plekhm3,
Pola1, Pold1, Pold3, Poldip3, Pole, Pon2, Pou3f1, Ppargc1a, Ppargc1b, Ppcdc, Ppm1j, Ppwd1, Pramel1, Prdm16os, Prdx4, Prim1, Prkdc, Prpf6, Ptbp1, Ptbp3, Pten, Pwwp2a, Pxylp1, Rabepk, Racgap1,
Rad21, Rad54b, Rasgrp3, Rassf3, Rassf8, Rbfox3, Rbl1, Rbms2, Rcbtb1, Rd3, Rev1, Rfc2, Rfc5, Rflnb, Rhebl1, Ric8b, Rpf1, Rpl35, Rtel1, Sbf2, Scamp5, Scel, Scg5, Sdc2, Sdf4,
Septin1, Septin14, Sez6, Sez6l2, Sf3a3, Sfmbt1, Sgo2a, Sgsm1, Sh3bgrl, Siglecg, Ska1, Skp2, Slbp, Slc10a7, Slc35a2, Slc44a1, Lat2, Slc9a8, Smad5, Smarcc1, Smc2, Smc4, Smim10l1, Snhg26, Socs2,
Son, Sp3os, Spaca9, Spc25, Spib, Spry2, Srek1, Srpk3, Srsf1, Srsf10, Srsf3, Srsf4, Stag1, Stag2, Stil, Stk4, Stom, Strip1, Suox, Suv39h2, Syk, Syn2, Synj2, Tacc1, Taf5,
Taf7, Tas1r2, Tceal3, Tceal9, Tcn2, Tex55, Tex9, Thbs1, Thrap3, Tial1, Ticrr, Timm21, Timp2, Timp4, Tlcd3b, Tmcc1, Tmed3, Tmem127, Tmem202, Tmem254, Tmem38a, Tmem38b, Tmem79, Tmf1, Tnfrsf21,
Tnfsf8, Top2a, Topbp1, Tpx2, Trabd, Trim28, Trim37, Trim6, Trim62, Trpm3, Tspan2, Tstd3, Ttk, Ttc12, Ttc14, Ttll1, Ttll10, Tuba1b, Tubb5, Tubd1, Tube1, Tubgcp2, Tubgcp6, U2surp, Ube2d2b,
Ubn2, Uchl1, Uggt2, Ushbp1, Usp1, Usp40, Ust, Vamp3, Blm, Wdr27, Wdr5b, Wdr81, Wdr87, Xpr1, Zbtb4, Zc2hc1c, Zcchc8, Zcrb1, Zdhhc9, Zeb2, Zfp101, Zfp398, Zfp41, Zfp473, Zfp511,
Zfp54, Zfp622, Zfp773, Zgrf1, Zmym5, Zranb3, Zswim9
